Set: sapphyrin PCI-2050 (1.25 μM) 9855235 human GSE6400 sample 3101
Species: Homo sapiens
Database: Enrichr library Drug Perturbations from GEO
Study: GSE6400
Set type: genes differentially expressed after treatment with a drug or compound
Resource: http://www.ncbi.nlm.nih.gov/geo/

Up-regulated or higher (367):
LAMTOR1, G6PC3, PHB2, IDH3B, CLU, ACTB, RPL31, COX6B1, RBM42, RPS26, CLTA, ACTG1, NBPF15, HSPA8, NEDD8, GSTP1, PTP4A2, CHMP2A, RPL37, KRT10, CCNI, BASP1, TCEAL8, RPL35, SLC1A5,
RPS3, RPL4, NDUFS8, C12orf75, MRFAP1, GDF15, NDUFB3, SRP9, SNRPF, RPL35A, YWHAQ, ECHS1, RPS7, EIF3E, COXFA4, MED29, SLC25A6, NBPF11, NDUFB9, CHP1, CTSL, PFN2, RPL27A, EIF3M, UTP3,
BLVRB, LRP11, LINC00847, NDUFB5, EIF3F, TCEAL4, RPL32, INSL4, CRIP1, PSME2, MT-ND6, RPL23, RPS5, RAB5IF, G6PD, ITM2B, PILRB, LOC100505937, CS, UQCRB, ASPH, UBL5, SNRPG, TMEM14B, SHC1,
OAZ1, EID3, LOC399491, HNRNPUL1, HGS, EEF1A1P9, SLC25A3, MPLKIP, EPHX1, CREG1, EEF1B2, RPS19, GOLPH3, BACC1, CST3, KRT8, CD151, TRAPPC1, RPS27A, TLE5, RPS8, DENND6A, C19orf53, TBCA, SNRPD2,
HSP90AA1, PFN1, LAMA5, NDUFB11, EDF1, UBA2, RPL26, TAGLN2, SLC25A5, PRPF3, AOPEP, NBPF9, GNG11, CD81, HNRNPH1, TMEM14C, NME4, UBE2M, RACK1, SRP14, PSMB4, ACTN4, TAF1D, HNRNPC, S100A11,
ATP5ME, RBM3, FTH1P5, ATP6AP2, ATP5MK, LDHA, COTL1, KDELR1, RPL10A, BTF3, NDUFV2, PRR13, SMOX, RPL21, RPL6, SLC16A4, COX8A, EIF3K, RPL11, RPS20, HSD17B11, MRPL33, MIR22HG, CYP24A1, C19orf33,
MYO18A, PKM, VIM, PHF23, ETFA, CFL1, NDUFA1, MSN, HSPB1, ATP5MC2, C18orf32, ATP5MJ, YBX1, TMSB4X, NAP1L1, ELOC, GNG10, NIPSNAP2, LDOC1, TCIM, FXYD5, RCN1, RSL24D1, CCT3, SPATA20,
KRT7, DBI, NRIP1, RPLP1, PGAM1, TKT, CDK2AP1, PERP, DHRS3, RPL26L1, RPL36AL, SARAF, RPL29, CFAP36, RPL18, TMEM256, ALDOA, COX7C, PCBD1, HORMAD1, HMGA1, APRT, LXN, PSMA6, SPCS1,
CAPNS1, TGFBI, MAF1, RPL27, SF3B4, ATP5PF, ZCRB1, BSG, ARPC3, MYL12B, CPLX2, CD99, PSMC4, RPL24, COX7A2, RPL5, NUCB1, EIF4H, MUC5B, RPL14, NDUFB1, QPCT, SCP2, FTH1, KIAA1191,
TIMM23, POLR2L, LINC00473, RPS14P3, CST1, GOT2, COX7B, MYL6, SUCLG2, JUND, RPL19, ELOB, RPL28, RPL17, TATDN1, PKD1P1, POLR2I, RPS4Y1, PSMD8, RPL9, S100A10, FADS1, LITAF, DYNLL1, OLA1,
GPX4, UQCR11, KRT81, RPS29, LUZP6, SELENOF, IFITM2, EEF1A2, MGAT4B, TRIM28, DDX39B, TXN, AKAP17A, SEC61G, AKR1C3, ATP5PD, RPS16, TMSB10, ATP5F1E, ANP32B, TPT1, LASP1, FKBP1A, PABPC3, TFPI2,
STEAP1, LGMN, UQCRC1, RPS21, SELENOW, UXT, TPI1, RPL13AP6, PHYH, TMA7, MRPL18, DNM1, RPL36, ADAM1A, RPL34, PIR, EEF1A1, CYC1, ITGA3, NBPF10, RPS6, RPS13, COX5A, CMC1, BANF1,
RPS18, SLIRP, PRXL2A, PLP2, CFD, BFAR, CHCHD10, ALDH2, C1QBP, RTN4, AHCY, DDX5, S100A4, NNMT, IL18, ALDH3A1, ALDH1A1, CDIPT, HSPE1, SEC11A, RPS23, NDUFS5, RPL39, PRKCSH, TCEAL9,
CLIC1, NELFE, RPS3A, S100A6, UQCRH, PA2G4, GABARAP, RNASEK, RPLP2, ENO1, LDHB, IGFBP4, NGRN, DSTN, RCN2, TUFM, SNHG6, HMGN1, ATP5MC3, DPYSL2, ZNF503, PTGES3, RPS27L, RPL13, ATRAID,
CIAO2A, TSPO, S100P, YWHAB, EEF2, TMX2, HERC2P9, LOC728825, MIR1244-3, MIR663AHG, FABP5, PITPNA-AS1, RPS25, LOC100509961, RPL30, UBE2E1, PEBP1

Down-regulated or lower (233):
AARS1 ADAM10 ADM ADORA2B AGTR1 AHR AKR1C2 ALDH3A2 ALX1 AMIGO2 ANXA2 APEX1 ARCN1 ATAD1 ATF4 ATP2A2 ATP6V1B2 BAMBI BEX3 BIRC2 BLOC1S2 BTG1 C14orf119 C5 CANX
CCNG1 CCT2 CD164 CD63 CDC25B CDK7 CDKN1B CEBPB CEBPG CEBPZ CFAP20 CKS2 CLK1 CLTC CNTN1 COPB1 CTBP2 DCAF6 DCTN6 DDIT4 DDX17 DDX3X DDX47 DHX15 DHX32
DKK1 DNAJA1 DNAJA3 DNAJB9 EDN1 EEF1G EFR3A EIF1 EIF2A EIF4A1 EIF4A2 EIF4A3 EPDR1 EPRS1 EPS8 ERRFI1 FAM107B FASTKD3 FLRT3 FSAF1 GABRB3 GARS1 GAS5 GCNT3 GDI2
GNL3 GOLGA5 GOLPH3L GPCPD1 GPI GPX2 H2AZ1 H3-3B H3P6 HACD3 HERPUD1 HHEX HMGN2 HNRNPA0 HNRNPA3 HNRNPAB HSPA13 IARS1 ID1 IER3 IER5 IGFBP3 IMP3 IMPA1 INAVA
IRF2BPL KCNJ2 KIF5B LANCL1 LBR LHX8 LOC100131564 LOC100288985 LOC100507328 LUC7L3 MAK16 MAPK6 MAT2A MID1 MIF MIR21 MLPH MORF4L1 MT-ATP6 MT-CO1 MT-CO2 MT-ND2 MT-ND3 MT-ND4 MTHFD2
MTUS1 MYC NARS1 NCOA7 NDUFC2 NEK7 NET1 NMD3 NOC3L NOL11 NOP10 NORAD NUFIP2 ODC1 OGT PABPC1 PCDH9 PDCD10 PDE4B PDK4 PKDCC PLCXD1 PLK2 PMAIP1 PNPLA8
PNRC1 POLR2B PPIB PPP1CC PPP1R15B PRAG1 PSAP PSAT1 PSMC6 PSMD12 PTGS2 PTPRO RAB27B RAN RAP1B RBM23 RFK RGS2 RHOBTB1 RHPN2 RIN2 RND3 RNF139 RNF145 RPL12
RPL3 RPN2 SCAF8 SEC24B SEMA4B SEPHS2 SF3B1 SGK1 SINHCAF SLC30A1 SLC38A1 SLC38A2 SLC3A2 SLC7A11 SLC7A5 SMARCAD1 SMNDC1 SNHG1 SNHG16 SNHG8 SPCS2P4 SRSF1 SRSF2 SRSF5 SRSF7
STEAP2 TAF7 TENT5A TFF1 TFRC TGFBR2 TM2D3 TM4SF1 TM4SF4 TMBIM6 TNFRSF1A TNS3 TOB1 TSC22D1 TSKU TSPAN13 TUBA1B TUBA1C TUBB TXNDC5 TXNIP TXNRD1 UBB UBC USP3
WWTR1 XRN2 YWHAG ZBED5 ZCCHC8 ZFAND5 ZNF146 ZNF217
